Set: LASV_FML29_24hr_24069471_GSE41300
Species: Homo sapiens
Database: Harmonizome dataset GEO Signatures of Differentially Expressed Genes for Viral Infections
Study: GSE41300
Link: http://www.ncbi.nlm.nih.gov/geo/query/acc.cgi?acc=GSE41300
Set type: virus perturbation
Association: gene-virus associations by differential expression of gene following viral infection
Measurement: gene expression by microarray

Increased expression (300):
ATP9A, CFAP184, SMARCB1, RIN3, HBA1, UQCC5, TFF3, NFASC, SGTB, SPECC1, GAPVD1, MRPL23, CCNF, GTF2E1, MTMR4, BIN1, SAP30BP, DDAH1, PRRC2A, HLA-F, TMX4, STON2, RUNDC1, SLC9A6, ZNF653,
PHRF1, PLXNA2, CORO7, AGBL2, MOS, HUWE1, KIF1A, HBA2, TMCO5A, WRAP73, GABRA4, ATP13A4, LOC729870, CECR9, CLIC6, MRTFA, RAB35, AFG1L, SMIM5, TMEM106C, LOC100507336, LIN37, STPG1, CCM2, PODNL1,
TUBB3, PDPK1, DYNLT5, NF2, GABRA2, FAM222A, NOX1, HDAC10, CHD8, XIRP2, LRRC15, CA1, FGFR4, TGFB1I1, COL19A1, DNLZ, SMARCA4, ZNF365, NCOA1, SUGP1, RRAD, SPATS2L, LOC100130938, GTF2F1, KIAA1549L,
RNF111, CEP164, CEACAM5, CDKL2, ZNF100, BTBD6, CALCA, SYMPK, RGS8, DRC11, PYGB, MYH13, HHIPL2, DAAM2, PLXNA4, SWINGN, DHRS7, PGBD4, SNTG1, AQP6, HBB, EXT1, GSDMC, SEC24C, SNX22,
SARS1, DNM3, FRZB, CLEC4C, GLI3, CLEC4F, CCL15, ZCCHC4, RAD23A, CAHM, CFAP157, RFPL3, OPTN, KSR2, SEMA3D, TSPAN5, PPP2CB, FAM120B, VARS1, EXOSC10, CDKL3, CD40LG, GRIN2D, CABIN1, RP1,
HCCS, PHYHIPL, MMGT1, DNAH1, MGC16275, LINC02860, HBE1, LONP1, MASP2, TUBGCP6, NMT1, CPNE9, SFXN5, RGS13, PTH2, FAM209B, PNPLA1, CEP126, LOC158402, KLF16, MYO7B, PEX5L, GALNT6, HSF1, C19orf44,
PRUNE2, WRNIP1, FILIP1, ADD1, STRA6, FBXO46, LOC100130232, FOXC1, CORO6, GPRASP3, KLHDC4, PRR4, TBC1D20, SRRM3, UGT1A6, PACSIN1, TRIM16, HEATR5B, ACOT4, PPP1R27, CDNF, ABCF3, GPR137C, SLC7A14, WNT10A,
PRCC, PPIL6, WIPI2, FLRT3, CEACAM6, SLCO1B1, WDR31, TRIM11, EPB41L4B, ZNF597, PSMA7, RFTN2, ADAMTSL1, FAAP20, ZSCAN4, AASDH, UNC5C, OR5K1, LOC100130476, TMEM119, CALB1, SART1, ZRANB3, ZMIZ1, COX7B2,
INTS15, EPHA5, LOC100133039, DPM2, DYRK1A, DEFB1, RAB1B, MSS51, ZZEF1, LOC646736, TNR, LOC100130219, MSRB3, DPY19L2, FAM181A-AS1, FLJ31104, UBE2QL1, TTC28, FAM184A, ADAMTS20, ZBTB46, AP3D1, PRKCSH, RGCC, KCNC4,
IFT70A, FIBIN, USP19, MAP7D1, LOC100506804, ALDH3B2, PP2D1, RASL11B, SAFB2, ST8SIA3, FKBP6, TIGD6, STK10, TECPR1, HIRIP3, CCDC171, PLEKHH1, ESPNL, BCORP1, RMC1, POLR1E, SNAPC2, FAIM2, L3MBTL4, DEDD,
FAAP24, PCSK9, KY, SPPL3, CLDN19, SACK1H, MS4A3, ARHGDIG, NHEG1, RFC2, LOC100130987, VOPP1, TUBB2B, OTUB1, CD300LD-AS1, ADGRG2, PEX10, TAFA5, DNAJA3, KRTAP7-1, CIZ1, FAM181B, ESR2, C1QTNF9, SPESP1,
SNORA37, HARBI1, CCDC40, KNG1, PAX2, FOXN3-AS1, WDR64, SRRT, SORCS1, FOXK2, LOC100507494, TMEM60, LOC283475, C5orf63, ENAM, SYNGAP1, LOC100506699, TRIM16L, COMMD7, ROBO4, ASB8, NDUFS3, VPS13D, SAMD13, LOC286191

Decreased expression (300):
LCA5, CCR9, NLGN2, WNT6, MYBPC1, LOC284632, IFNE, TRIM48, FAM218A, PLCB4, ETV5, CRHR1, ISLR, FLJ38576, KRT74, CHRNB3, H2AC5P, PAK6, SNHG28, PM20D1, C21orf91-OT1, CLCA2, TET1, SLC7A11-AS1, ADAMTS17,
KRT9, POPDC1, DAZ1, DEFA4, PAQR9, SYT5, MIR3667HG, IDUA, DLGAP2, BOC, UBA1, HPYR1, RBPJL, LHFPL3-AS1, SEC24B-AS1, CMYA5, LOC100506497, CYP8B1, TMEM272, CD300LG, AMOT, SLC35G1, IRX3, ZNF836, PSG6,
HTR1E, POFUT3, LINC00663, ELSPBP1, FLJ33544, SLC25A5-AS1, ALAS2, PARM1, DNAJB8, PAGE4, RBFOX1, NEUROD2, NEB, ADAMTS9, IFNA10, SLC7A3, OR52D1, LOC390705, CECR3, INA, IFNA16, LINC00607, KCNH7, RFPL2, HOXA6,
SHANK2, MASP1, SCAMP5, LGALS4, PI3, MIER2, LOC284242, TMSB15A, SLC22A24, EVPLL, LHX4, ALDH1L1-AS2, SPRY3, LOC153910, FLJ32955, KASH5, LAMA4, ZNF280A, LRRC34, GRHL1, LINC00315, PTP4A3, SLC6A7, ZNF595, NCAM2,
FAM217A, NPCDR1, ADAM5, C3orf22, LMCD1, PLPPR1, BAHCC1, COL10A1, H4C6, LOC100507670, WFDC2, ZFYVE9, LOC440117, ANKRD20A5P, CDH8, HSPB6, RPH3A, APBB2, LOC643623, MAMSTR, PKMYT1, TIPARP-AS1, FGF4, NCR2, MIR31HG,
ZSWIM1, MEG9, TAAR2, H19, LOC100131581, CREB3L1, COX6A2, BCL2L14, DAB1, CACNA1G-AS1, LOC728353, MS4A15, LMTK3, ZNF252P-AS1, LINC00654, MYO1B, KRTAP4-8, PCDHGA4, SLC4A1, HOXC12, CRTC1, MUC3A, ATXN7L2, GCAT, ISOC2,
AKR1B10, SPACA4, GSTM4, LYZL6, MAP3K6, FAM186A, NAIF1, ZP4, ART4, LOC100132207, CRIP2, SLC60A2, NME9, COPG2IT1, RSPO2, LOC100131510, NODAL, CROCCP2, GYPB, ZNF217, BACE2, CNNM1, SLC9A5, AA06, CNPY1,
OK/SW-CL.36, CACNG4, POC1A, PCA3, DPYSL5, AIF1L, PCDH18, NINL, UGT1A1, HEYL, VN1R4, BOLL, PDE6H, MRO, CARTPT, POLE2, GAFA1, VENTX, LOC221814, MAPK8IP2, ANGPTL2, ZNF778, ZFHX4, DKFZP434F142, WNK2,
ENTREP1, CLCNKB, ZNF358, OR7E104P, PCSK4, SYT6, NLRP10, STAC, PTCSC1, TSKS, VGLL1, DNAH6, PPP1R1C, TBX5-AS1, LOC646482, LOC283914, DDIT4L, FZD8, PRCD, CELF2-AS1, LEFTY2, FHAD1, HCRT, ZSCAN1, OR8D1,
ITGA8, ZNF618, KRTAP8-1, DEFB127, LRRC61, BCL7A, OR51E1, LOC283856, BMP5, IL38, TERT, PRR22, TECTA, PCDHGC3, NFATC4, ABCG4, ATP2C2, LOC340340, DPP6, LOC646588, FAM81B, SIGLEC11, RSPH9, MECOM, KCNK3,
CFLAR-AS1, HMGCS2, STXBP6, ATP1B3, LINC00525, CALCB, PLG, INTS14, SH3GL3, PVALB, DICER1-AS1, DRD2, TMEM145, WWC2-AS2, KCNJ3, TREML4, SLC39A12, IHO1, IBA57, TBX6, PCDHA9, PMCHL1, SERPINB10, CPEB1, PANX2,
FOXC2, KLK13, CYP2C9, NIPSNAP3B, OTUB2, H4C5, PITX2, ENOX1, HTR2A, OR2H1, ZBTB37, LINC00326, OR51A1P, PHOX2A, ANKRD7, TRAF3IP2, SEMA4G, PDLIM4, PNPLA5, CCNB1, SLC28A2, PROZ, CHRNE, REG3A, GAGE6
